# CPC019 VCAP 6H-BRD-A68061604-10.0

Organism: Homo sapiens
Source: Enrichr library LINCS L1000 Chem Pert
Set type: genes differentially expressed after treatment with a drug or compound
Resource: https://clue.io/

Up-regulated or higher (59):
- ABL1 (ABL proto-oncogene 1, non-receptor tyrosine kinase)
- ACBD3 (acyl-CoA binding domain containing 3)
- ADH5 (alcohol dehydrogenase 5 (class III), chi polypeptide)
- AKAP8 (A-kinase anchoring protein 8)
- AKR1C3 (aldo-keto reductase family 1 member C3)
- APPBP2 (amyloid beta precursor protein binding protein 2)
- ARHGAP28 (Rho GTPase activating protein 28)
- ASRGL1 (asparaginase and isoaspartyl peptidase 1)
- BATF (basic leucine zipper ATF-like transcription factor)
- BUB1 (BUB1 mitotic checkpoint serine/threonine kinase)
- C5 (complement C5)
- CA12 (carbonic anhydrase 12)
- CACYBP (calcyclin binding protein)
- CBFA2T2 (CBFA2/RUNX1 partner transcriptional co-repressor 2)
- CBLL1 (Cbl proto-oncogene like 1)
- CCHCR1 (coiled-coil alpha-helical rod protein 1)
- CDC20 (cell division cycle 20)
- CDC25B (cell division cycle 25B)
- CDHR1 (cadherin related family member 1)
- CDK2 (cyclin dependent kinase 2)
- CFAP45 (cilia and flagella associated protein 45)
- CHRDL1 (chordin like 1)
- CIZ1 (CDKN1A interacting zinc finger protein 1)
- CLCN7 (Cl-/H+ antiporter 7)
- CLEC4A (C-type lectin domain family 4 member A)
- CLPX (caseinolytic mitochondrial matrix peptidase chaperone subunit X)
- CLTA (clathrin light chain A)
- COL1A1 (collagen type I alpha 1 chain)
- CPNE1 (copine 1)
- CRADD (CARD and death domain containing adaptor protein)
- CTDSP2 (CTD small phosphatase 2)
- DBP (D-box binding PAR bZIP transcription factor)
- DLGAP1 (DLG associated protein 1)
- DLGAP4 (DLG associated protein 4)
- DNAJC9 (DnaJ heat shock protein family (Hsp40) member C9)
- DSG2 (desmoglein 2)
- EP400 (E1A binding protein p400)
- EPOR (erythropoietin receptor)
- EPPK1 (epiplakin 1)
- EPRS1 (glutamyl-prolyl-tRNA synthetase 1)
- ETS2 (ETS proto-oncogene 2, transcription factor)
- EYA2 (EYA transcriptional coactivator and phosphatase 2)
- FUT9 (fucosyltransferase 9)
- FYN (FYN proto-oncogene, Src family tyrosine kinase)
- GNB5 (G protein subunit beta 5)
- GPR12 (G protein-coupled receptor 12)
- GRID2 (glutamate ionotropic receptor delta type subunit 2)
- JUN (Jun proto-oncogene, AP-1 transcription factor subunit)
- LHCGR (luteinizing hormone/choriogonadotropin receptor)
- MIR9-1HG (MIR9-1 host gene)
- MNAT1 (MNAT1 component of CDK activating kinase)
- MSH6 (mutS homolog 6)
- MX2 (MX dynamin like GTPase 2)
- NAXD (NAD(P)HX dehydratase)
- NIPSNAP1 (nipsnap homolog 1)
- NOTCH1 (notch receptor 1)
- PCNX4 (pecanex 4)
- RBM15B (RNA binding motif protein 15B)
- SPP1 (secreted phosphoprotein 1)

Down-regulated or lower (12):
- ABHD2 (abhydrolase domain containing 2, acylglycerol lipase)
- CEP85 (centrosomal protein 85)
- COL4A3 (collagen type IV alpha 3 chain)
- COMMD8 (COMM domain containing 8)
- DDX31 (DEAD-box helicase 31)
- DPY19L2P2 (DPY19L2 pseudogene 2)
- DTNB (dystrobrevin beta)
- FKBP4 (FKBP prolyl isomerase 4)
- ITGB4 (integrin subunit beta 4)
- KCNA2 (potassium voltage-gated channel subfamily A member 2)
- KNOP1 (lysine rich nucleolar protein 1)
- SESN1 (sestrin 1)
